Tetracycline-520 uM in DMSO-Rat-Primary rat hepatocytes-0.67d
Rattus norvegicus, Enrichr library DrugMatrix

Set type: genes differentially expressed in rat or human cells and tissues after a compound
Resource: https://ntp.niehs.nih.gov/drugmatrix/

Up-regulated or higher (292):
Abraxas2, Acy1, Adprs, Adss2, Akr1a1, Ammecr1l, Ap2m1, Apoa2, Apoc1, Arfrp1, Arl2bp, Arl8a, Armc10, Armcx3, Asic3, Asns, Atf3, Atg101, Atic, Atp5f1a, Atp5mc1, Atp5mc3, Atp6ap2, Atp6v1f, Banf1,
Baz1a, Bloc1s2, Bmp1, Brk1, Btbd10, Btf3, Btg2, Btg3, Bud23, Bzw1, Carhsp1, Cars1, Casp4, Ccdc86, Ccng1, Ccnl1, Cd14, Cdc42, Cdipt, Cdkn1a, Cebpd, Cib1, Cldn3, Cnppd1, Cox5a,
Crem, Cxcl1, Cxcl16, Cycs, Ddi2, Ddx27, Dennd5a, Dgat2, Dio3, Dlgap4, Dnajb9, Dnlz, Dnttip2, Dot1l, Dram2, Dync1i2, Eef1b2, Eif2s1, Eif2s2, Eif3g, Eif4e2, Eif4ebp1, Emc3, Enc1, Etf1,
Ethe1, Fads3, Fbxl3, Fbxw11, Fcf1, Fetub, Fkbp1a, Fmo5, Fosl1, Gadd45a, Gar1, Gars1, Gem, Gpnmb, Grpel1, Gspt1, Gtpbp2, Gypc, Hadhb, Havcr1, Hbp1, Hnrnpf, Hspa5, Hspa8, Hspb8,
Iars1, Ier2, Ifrd1, Isg20l1, Itpa, Jtb, Junb, Klf4, Klf6, Lcn2, Ldha, Lgals3, Litaf, Llph-ps1, LOC103690178, Lrrfip2, Lsr, Lypla2, Maml3, Manba, Map2k1, Mapk6, Mat2b, Mrpl32, Mrpl53,
Mrto4, Mthfd2, Myadm, Myc, Ncdn, Ndel1, Ndufa5, Ngdn, Nifk, Nme2, Nob1, Nop58, Npm1, Ntmt1, Nupr1, Orai1, Osbpl9, Oser1, Osgin1, P4hb, Pacc1, Pan3, Parl, Pcbp1, Pdcd2,
Pdrg1, Pfdn2, Pgap6, Phlda3, Pitpnb, Plat, Plekhb2, Plk2, Plpp2, Pmm2, Pnrc1, Pnrc2, Pole4, Ppdpf, Ppif, Ppp1cb, Ppp1r15a, Ppp2ca, Ppp2r1b, Prdx1, Prr13, Psat1, Psma6, Psmc1, Psmc2,
Psmc4, Psme2, Psph, Ptpn11, Ptrh2, Pttg1ip, Pvr, Rab11fip5, Rab5a, Rack1, Rad23b, Raly, Rassf1, Rbis, Rbm22, Rbm3, Rbm8a, RGD1561181, RGD1561639, RGD1563521, RGD1565157, Rhog, Rmnd5a, Rnf10, Rnh1,
Rnps1, Rpl10, Rpl10a, Rpl12, Rpl23, Rpl29, Rpl39, Rpp14, Rps10, Rps11, Rps17, Rps20, Rps3a, Rps6, Rraga, Rrp7a, Rsad2, S100a10, Sars1, Scamp4, Sdcbp, Sec11a, Sec23b, Sf3b2, Sfpq,
Sfr1, Sft2d1, Sft2d2, Skap2, Slc31a2, Slc38a2, Slc3a2, Slc7a1, Snrpb, Sod2, Sox4, Ssna1, Stbd1, Stk10, Stx6, Sumo3, Sypl1, Tagln2, Taldo1, Tardbp, Tars1, Tbca, Tcp1, Tfg, Timm10,
Timm23, Tln1, Tmem147, Tmem43, Tnfrsf12a, Tpm4, Tprg1l, Trex1, Trim28, Trir, Trnt1, Tsen15, Tsku, Tuba1b, Tubb4b, Tubb5, Txnl4b, Uba2, Ube2b, Ube2g2, Ube2z, Uhrf2, Usp18, Utp3, Vdac3,
Vps36, Vps72, Wbp2, Wdr12, Wdr77, Wdr83os, Wfdc2, Yae1, Yars1, Ybx3, Yrdc, Ywhah, Zeb1, Zfp219, Zfp36l1, Zfp598, Zwint

Down-regulated or lower (308):
Sorbs1, Cavin3, Cyb5a, Sh3bgr, Selenof, Gstm1, Gsta3, Calm3, Bcap31, Stmp1, Pigr, Lamp2, Nptxr, RGD1564906, Mrps33, Furin, Mgst1, Pgk1, Cd302, Ca3, Copb2, G0s2, Bri3, Pfdn1, Gstp1, UGT1A6,
Ei24, Creg1, Rbbp7, RT1-Da, LOC100910973, C9, Vtn, Ldhal1, Cyp51, Mrps12, Sdf2l1, Plin3, Smpd1, Anp32a, Grn, Gclm, Gsta2, Egln1, Psme4, Use1, Asgr1, Ero1a, Cfi, Dnase2b, Pah,
Mpp1, Snx5, Eif5, Ppp1r3c, Sqor, C4bpa, Tgm2, Acaa2, Slc16a3, Apoe, Pdk1, Ugp2, Yipf1, Cfap20, Cyp26b1, Gfer, Stt3b, Vegfa, Cyp1a2, Cd1d1, Slc22a18, Gclc, C2, Map2k5, Ppfibp1,
Insig2, Lman1, Hadh, Ndufb10, Uqcrh, Wdr1, Serpina3n, Gstt3, Stap2, Smim14, Rbp1, Cnn2, Mrpl18, Adtrp, Cd74, Prelid1, Pon1, Mrps16, Rpsa, F5, Akr1c14, Comt, Adora3, Msrb1, Mal2,
Srd5a1, Ahcy, Smox, Slc40a1, Baat, Wsb2, Bnip3l, Egln3, Tm4sf4, Arhgap8, Esd, Alad, Psmd5, Slc48a1, Msl1, Dstn, Ppp2cb, C18h18orf32, Serping1, Nrep, Mrpl43, Hnrnpa1, Acsl4, Selenop, Rbpms2,
Tagln, Enpp3, Atp6v1a, Gldc, Sparc, Slc39a4, Cdo1, Urah, Scp2, Tmed9, Nsdhl, C4bpb, Tmem134, Vamp5, Pgam1, Slc2a1, Rnaset2, Mgat1, Clu, Nedd4, Uqcrc2, Cyp2f4, Hp, Cyp2c6, Ephx1,
Sptbn1, Tmem50a, Gabarap, Alcam, Txn1, Cdh1, Cdv3l1, Acadl, Hmgn3, Mpc1, Rnf128, Decr1, Hspe1, Cdc50a, Copg1, Ndufa3, Nipsnap1, Ebpl, Urod, Bkgd, Lyplal1, Copz1, Mrpl28, Apoa1, Cideb,
Ostf1, Hmox1, Glyatl2, HSD3B, Pts, Khk, Adm, Cyp3a18, Trap1, Samm50, Uap1l1, Agrn, Psmd2, Tacr1, Dynll1, Fbxo9, Dars1, Dpp4, Acta1, Orm1, Azgp1, Abcb11, Cxcl9, Pgrmc1, Eci3,
Ubl3, Rab17, LOC120101643, Flna, Ctnnal1, Tomm22, Mgmt, Churc1, Perp, Cops9, Ndufb8, Avpr1a, Tram1, Ptgr1, Atp6v1c1, Eif3h, Mrpl45, Rps15, Tmem14c, Ugdh, Psmb7, C1qc, Rarres2, Sc5d, Secisbp2l,
Upb1, Tspan3, F10, Sert1, A2m, Erp29, Ubqln1, Bcas2, Gbe1, Serpina3m, Prdx4, Sec11c, Lrpap1, Rnls, Cpb2, Fth1, Tmem176a, Cpne3, Cope, Itih4, Vmp1, Ttc13, Nqo1, Ugt2b15, Echdc2,
Hprt1, C13h1orf115, Cxxc5, Pdia4, Nlgn2, Rps19, Itm2c, Serpina10, Cstb, Sult1a1, Hmga2, Tyrobp, Stard10, Kcna2, Ube2l6, Hsd17b6, Kdelr1, Cp, Smad5, Fam91a1, Hikeshi, Slc22a1, Snx3, Uso1, Ttn,
Btbd2, Pnp, Mif, Wbp1l, Lhpp, Pecr, Ninj1, Itih3, Bsg, Mtarc2, Akr7a3, Slc4a4, Pyroxd2, Adi1, Sod1, Fam162a, Adh1c, Gda, Gc, Uqcc2, Fabp7, Psme1, Popdc2, Cryab, Babam1,
Hmgn1, Ccl6, Selenbp1, Acta2, Atp5f1c, Creld2, Apcs
